# AE-79-LG46_1uM

Organism: Homo sapiens
Source: Harmonizome dataset NIBR DRUG-seq U2OS MoA Box Gene Expression Profiles
Set type: drug perturbation
Association: gene-drug perturbation associations by differential expression of gene following drug perturbation
Measurement: gene expression by RNA-seq

Dose=1uM, Gepirone (Novartis, 55191)

Increased expression (3):
RHOG, MEA1, GAPDH

Decreased expression (1):
ANKRD2

Link: https://pubchem.ncbi.nlm.nih.gov/compound/55191
